Gene list: MCF7 TGX-221 100NM 24H
Species: Homo sapiens
Database: Enrichr library Sciplex Drug Perturbation Signatures 2025
Set type: genes differentially expressed after treatment with a drug or compound
Resource: https://jaspar.elixir.no/

Up-regulated or higher (499):
ABAT, ABHD2, ABI2, ACSL3, ACTG1, ACTR2, ADGRV1, ADNP, AFG2A, AGAP1, AHCTF1, AHNAK, AKAP13, AKAP9, AKR1B10, ALCAM, ANKRD28, ANKS1B, ANXA7, AP3B1, AP4E1, APBB2, APP, ARHGAP11B, ARHGAP12,
ARHGAP35, ARHGAP5, ARID2, ARRDC1, ARRDC3, ASPM, ATAD2, ATP1A4, ATP2A3, ATP2C1, ATP6V1G1, ATP9A, ATXN7L1, ATXN7L3B, AUTS2, BACE1, BARD1, BASP1, BBS9, BCAT2, BCL2, BMP7, BMPR1A, BMPR2, BPTF,
BRCA2, BRI3BP, BRIP1, BRWD1, BUB1, BUB3, CACNG4, CALM1, CAMKK2, CAMSAP2, CAND1, CASK, CATSPERG, CCDC47, CCDC6, CCND1, CCNK, CCSER1, CDC42BPA, CDV3, CELSR2, CENPB, CENPE, CEP162, CEP350,
CERS6, CHCHD2, CHD4, CHD8, CHKA, CHLSN, CHURC1, CLDN3, CLIP1, CNOT6L, COA1, COBLL1, COG5, COL12A1, COP1, COX4I1, CRACD, CREB1, CREBBP, CRIM1, CSDE1, CSE1L, CST3, CTSD, CUEDC1,
CUX1, CXXC5, CYB561, CYP1B1, DAAM1, DARS1, DCDC2, DCP2, DDX56, DEK, DHDDS, DHTKD1, DHX29, DIAPH2, DLGAP3, DLGAP5, DMXL1, DMXL2, DNA2, DNAJC22, DNAJC3, DNASE1, DOCK1, DOCK5, DOCK6,
DROSHA, DSPP, DTNA, DUSP16, DUT, DYNC1H1, ECPAS, EEF1A2, EEF2, EFTUD2, EHBP1, EHMT1, EID1, EIF4B, EIF4E2, EIF4EBP2, EIF4G1, EIF4G2, EIF5B, ELF2, EMP2, ENO1, ENTREP1, EPB41L1, EPRS1,
EPS15, ERBIN, ERC2, FAF1, FAF2, FAM217B, FAM50A, FANCM, FBXW4, FCHSD2, FIGN, FLNA, FLNB, FN1, FNBP4, FOXK2, FOXO3, FUT8, FYCO1, GALK2, GAPDH, GATA3, GEN1, GLCCI1, GNA12,
GNAI2, GNAS, GOLGA4, GOLGB1, GOLM2, GOT2, GPHN, GREB1, GRHL2, GSN, GTF2E2, HAUS6, HEATR6, HECTD1, HERC2, HERPUD2, HIP1, HIPK2, HMGCR, HMMR, HNRNPA0, HNRNPAB, HNRNPH1, HOMER2, HS6ST3,
HSP90AA1, HSPB1, HTATSF1, IARS1, IFI27, IGF1R, ILF3, INIP, INPP4B, IQANK1, IQCK, ITSN1, IVD, JAK1, KALRN, KAZN, KCTD20, KDM4B, KDM5A, KIAA0319L, KIDINS220, KIF13A, KIF21A, KLF7, KMT2A,
KMT2C, KPNB1, LAPTM4A, LARGE1, LARP4B, LARS1, LIMS1, LMNB1, LRBA, LRP5, LRRC1, LUC7L3, MAP3K1, MAP4, MAP7D3, MAPK14, MAPK6, MARCHF7, MAST4, MCCC2, MDH2, MED12, MED13, METTL6, MKI67,
MLEC, MLXIP, MRPL11, MRTFB, MUSK, MYADM, NALF1, NASP, NAV2, NBEAL1, NCAPD2, NCKAP5, NCOA2, NEBL, NEK8, NEO1, NFATC2, NFE2L1, NKIRAS2, NOL11, NOP58, NPAS2, NR2F2, NRCAM, NRIP1,
NSD1, NUCKS1, NUP133, ODF2, ORAI2, OSBPL10, PA2G4, PABPC1, PAN3, PAPSS2, PARD6B, PBRM1, PCNX1, PCYOX1, PDCD6, PDE4D, PDIA3, PDZD2, PEBP1, PEDS1, PGR, PHLDB3, PIAS1, PIBF1, PIGM,
PITPNC1, PLCB4, PLK2, PLOD3, PLXNA4, PMEPA1, POC1B, POLA1, POLR3A, PPIL2, PPM1E, PPM1K, PPP1R15B, PREX1, PRKCA, PRLR, PRMT3, PRPF38B, PRPSAP2, PRR11, PRR14L, PRRC2C, PRRT3, PRSS23, PSMA7,
PTK2, PTPRE, PTPRF, PTPRK, PTRH2, R3HCC1L, R3HDM2, RAB14, RAB31, RAB33B, RAB40C, RAD23B, RASA2, RBL2, RBM33, RC3H1, RERG, REV3L, RHOBTB3, RICTOR, RNF169, RNGTT, RPL13A, RPL37, RPL5,
RPL8, RPN2, RPS18, RPS2, RPS20, RPS24, RPS6, RPS8, RRBP1, RRP1B, RSL24D1, RYK, S100A11, S100A14, SAMD8, SBF2, SBNO1, SCAMP2, SCFD1, SCRN1, SDK1, SERF2, SERPINB6, SETD5, SFT2D2,
SFXN1, SFXN2, SFXN5, SH3BP5, SH3D19, SHANK2, SHTN1, SIN3A, SIPA1L1, SLC19A1, SLC25A24, SLC2A1, SLC38A1, SLC39A11, SLC39A6, SLC44A2, SLC6A14, SLC7A2, SLF2, SMARCA4, SMC4, SON, SORCS1, SOS2, SOX4,
SPATS2, SPC24, SPIDR, SPIRE1, SPNS1, SPPL2A, SPPL3, SPTBN1, SRRM2, SSH1, SSR1, SSRP1, ST8SIA6, STAG2, STC1, STRBP, SUCO, SUFU, SULF2, SYNE2, SYNRG, SZRD1, TAF4, TAF8, TBK1,
TBL1XR1, TCTN3, TFF3, TGFBRAP1, THOC2, THRB, THUMPD3, TIAM1, TIAM2, TLN2, TMED10, TMED3, TMEM238, TMEM64, TMOD3, TNFRSF12A, TNK2, TNRC18, TNRC6C, TOGARAM1, TOP2A, TOPBP1, TPGS1, TPR, TPX2,
TRAM2, TRIO, TRIOBP, TSC22D1, TTC3, TTC39B, TUBB, UACA, UBA52, UBE2I, UBE2Q1, UBE2Z, UBE3C, UBFD1, ULK1, USP34, USP36, USP48, USP8, UVRAG, VCP, VEZF1, VPS16, VPS53, WDFY3,
WDHD1, WDR5, WNK1, WWC2, WWOX, XBP1, XRCC5, XRN2, XYLB, YBX3, YME1L1, YWHAB, ZC3H13, ZFP36L2, ZMYM4, ZMYND8, ZNF106, ZNF148, ZNF217, ZNF292, ZNF609, ZNF75D, ZNF804B, ZSWIM5

Down-regulated or lower (499):
GNG5, CTBP2, H2AC6, EMB, BUD23, NSMCE2, MZT2B, SLC39A9, RANGAP1, PPP1R13B, TTC28, FBXO11, ATP6AP1, ZDHHC24, SATB2, GNAI3, RPS12, ETF1, ZBTB43, GNS, KMT5B, ITPKC, SQSTM1, COL4A5, BSG,
SLC9A1, MAN1A2, PKIB, ASCC3, PHF12, EMCN, MYH9, PPM1D, CPA6, EIF3G, SIK3, SLC4A10, UBE2R2, B4GALT1, NEDD9, ATP2A2, PRKCH, RHOC, TOB2, LNX1, SEPTIN7, HRNR, EFNA5, RB1, PPP1R10,
TPT1, RAB10, DCPH1, ITGB5, YWHAE, TNKS2, TRPS1, COX6C, TAF15, FRA10AC1, ATP6V0D1, RYBP, YWHAZ, USP32, ARID4B, AOPEP, PIP4K2A, RPS5, WASHC5, UBE2D2, TPM4, UBE2O, RAB25, HDGFL3, NEMF,
PRRC2B, NFIB, CTCF, COBL, FUBP3, MTMR12, PHF21A, ABR, WEE1, CNKSR3, NCAM2, PIGL, NR6A1, ANKRD17, ADARB1, TUFT1, DNAJA3, PTPN2, SCUBE2, KDM5B, NR1D2, FANCA, MIA3, RAPGEF1, TAF4B,
MBTD1, CD81, ELOB, RPL23A, LITAF, KDM3A, VAV2, FAM91A1, KPNA6, CCAR1, ADCY9, SOD2, TANC2, MEF2A, TRPM7, CA8, RPL31, GLYR1, DSCAM, ALG8, ACTN4, EPHA4, GTF3C1, STIP1, MGP,
PIK3C2B, USP3, PLCB1, ZDHHC9, NECTIN2, GRID1, RRM2, MTA3, ANKIB1, SPATS2L, CAMTA1, ATP2C2, PSME4, IRAK1, LARP1, MAML3, PKN2, CCNI, UIMC1, TGFB1, SFTPA2, PSEN1, RALY, DPEP2, SLC9A7,
TRRAP, TTC6, RASSF8, SHISA5, RMND1, POTEF, SKIL, MORC2, UBE2L3, PER2, ZWILCH, ZFP64, UBE4B, ASS1, PPP2R2A, EFCAB14, PSMB4, TBC1D9, GTF2I, ZBTB4, HUWE1, ZDHHC12, ANAPC16, ATRAID, RNFT1,
EPS15L1, ZNF652, PAPOLA, ATP1B3, BIRC6, VSIG10, PPA2, PPP1CA, CPSF4, PDE8A, CSNK1A1, BRD4, CBFA2T2, MED29, POLDIP3, TYW5, RPL32, SMARCA5, EIF4G3, ZCCHC2, PAIP2, ELOF1, NUDCD1, UBE2M, CYBA,
DENND1A, SUGP2, PARD3, ATOSA, ZMYM2, LGR4, EVL, CNOT1, RPS16, VPS72, ZNF721, WDR33, DIP2B, ARHGAP21, RAB7A, SUMF2, RPL30, RAP1B, LSM4, ZMYM5, LYRM4, KRT8, DNAAF9, UBA1, TRAFD1,
SYT1, RNF149, VPS39, ABL2, HNRNPF, RPLP2, RPS6KB1, ZMYND11, SND1, TMEM192, MYO1B, TENT2, DOCK4, ZNF718, TCF25, PLEC, ANKRD52, MARCHF5, EIF5AL1, ISG20, ARPC2, USP7, EXOC6B, RPL37A, FBXL17,
TASOR2, NRP1, TPM3, PDS5B, TMEM120B, KDELR2, VKORC1L1, SLC20A2, SYTL2, SHROOM3, CA12, MROH1, SMYD3, NCOA3, KANSL1, PHF14, TFRC, HS3ST3A1, WDR37, CABLES1, TOB1, ASAP2, EPHA7, SRPK1, HDAC8,
DNPEP, SMURF2, BCAP31, OLA1, FOXP1, RNASE1, PPP3CA, GTF2IRD1, NHSL1, SMG7, CNNM2, TEX2, RUNX1, KANSL3, NIPBL, RPRD2, PIP5K1A, MCM3AP, LIN52, AFF4, LOC112694756, FGD4, IP6K2, FAU, NR4A1,
ETFA, CAMKMT, MAPKAPK2, MRTFA, POLR2A, BAZ2B, KLHDC3, BLZF1, DEPTOR, ANKRD11, GINS2, CARMIL1, KDM2A, NRDC, CCDC186, MTHFD1, CCDC57, HADHA, SEC11A, ZNF708, SKA2, VAV3, OGDH, BTBD7, PACS1,
NEDD8, ERBB3, TRERF1, SNX6, MACF1, CGN, EPCAM, GNA14, ASH1L, GLRA3, PAFAH1B1, GAN, PITPNA, PHC3, LLGL2, N4BP2L2, CLU, BAZ2A, PPP4R3A, GATAD2A, PSMB7, TBC1D9B, RAB11FIP3, HIPK1, STK10,
TENM3, NUDT19, ZNF331, PPM1G, UBR5, GSK3B, GATAD2B, LRP1B, RNF138, DOP1A, AMBRA1, LIN54, ABCB8, SLC7A5, TPD52L2, TAPBP, ARID1A, PSMC6, HSDL2, TCERG1, HCFC1, CDK4, ESRP1, GRB2, RNASE12,
VPS13C, CCZ1B, TBL1X, CD9, PCBP2, SGCG, KYNU, HID1, ESYT1, RARA, RTF2, RPL35, LRP10, HELZ2, TRIM27, TMBIM6, ERCC8, JUP, CALU, PACSIN2, DSTN, PI4KB, SEC24B, KDM4C, NHP2,
ALKBH5, UBR2, ABCC5, VMP1, RNF130, HSCB, TRAPPC8, P4HB, LDLRAD4, NCBP1, TMBIM4, TRIP12, ICA1, XPO4, HSF1, ABCA12, RCOR1, RPRD1A, AGR2, NFAT5, TSC22D2, TMCC1, TRAPPC12, GNPNAT1, RAB6A,
SLC24A3, PDIA6, PTPN4, GFRA1, ZZZ3, MACROD2, JARID2, STAU2, IFI6, FXYD3, ENSA, QSER1, ZBTB46, GPC6, HEXA, LCOR, ZNRF1, STRN3, TSPAN14, RAPGEF2, BCAS3, RPL35A, DCAF5, STAU1, NUMB,
WSB1, DHRS7B, MARCHF6, TRA2A, VCL, ADIPOR2, CCNT1, CHD1L, MECP2, KITLG, GOLGA2, HPCAL1, SLC38A10, GREB1L, RPS27, RB1CC1, OSBPL9, PLXDC2, RAD51B, ESCO1, COX8A, LATS2, PRPF6, ASXL1, EZR,
FTL, RPLP1, PPDPF, SERINC1, STAT1, SNX1, HIVEP3, ADAMTS19, WDR44, ELOVL6, AGPAT2, LRMDA, KRTAP11-1, NINJ1, TMEM150C, ILRUN, PKM, CMTM8, ANAPC5, GABPB2, KDM7A, SDCCAG8, RMND5B, EP400
